Set: BRD-K93788137_PF-431396_HS578T_3_h_3.33_um
Species: Homo sapiens
Database: Harmonizome dataset LINCS L1000 CMAP Signatures of Differentially Expressed Genes for Small Molecules
Set type: small molecule perturbation
Association: gene-small molecule associations by differential expression of gene following small molecule perturbation
Measurement: gene expression by L1000 assay

Increased expression (46):
DUOX2, GATA3, SLC19A2, TNC, NFIL3, ATF3, TFF1, PPARG, GPC4, ESR1, GALNT12, FAM171A1, GRB14, NMU, ASPN, DDX42, CYP1B1, MAOB, BHLHE40, TACSTD2, BHLHE41, PLAC8, TCN1, PCP4, B3GNT2,
DCLK1, MT1F, MATN2, LRBA, CD38, ASS1, ENPP1, SELENBP1, DNAJC12, CPE, COL11A1, SORD, IGFBP2, ACKR3, TPD52L1, RRAGD, GRIA2, LUM, CKB, 1060P11.3, TMEM45A

Decreased expression (32):
- AMIGO2 (adhesion molecule with Ig like domain 2)
- ARID5B (AT-rich interaction domain 5B)
- C6orf62 (chromosome 6 open reading frame 62)
- CALML5 (calmodulin like 5)
- CXCL13 (C-X-C motif chemokine ligand 13)
- EDN1 (endothelin 1)
- EIF5 (eukaryotic translation initiation factor 5)
- HERPUD1 (homocysteine inducible ER protein with ubiquitin like domain 1)
- HLA-DQA1 (major histocompatibility complex, class II, DQ alpha 1)
- HOMER3 (homer scaffold protein 3)
- HSPA6 (heat shock protein family A (Hsp70) member 6)
- HSPA8 (heat shock protein family A (Hsp70) member 8)
- ID3 (inhibitor of DNA binding 3)
- IGHD (immunoglobulin heavy constant delta)
- IGHM (immunoglobulin heavy constant mu)
- IGLJ3 (immunoglobulin lambda joining 3)
- IGLV2-23 (immunoglobulin lambda variable 2-23)
- IGLV3-19 (immunoglobulin lambda variable 3-19)
- JMJD6 (jumonji domain containing 6, arginine demethylase and lysine hydroxylase)
- KLF6 (KLF transcription factor 6)
- KRT14 (keratin 14)
- KRT18 (keratin 18)
- LMO4 (LIM domain only 4)
- LRIG1 (leucine rich repeats and immunoglobulin like domains 1)
- MARCKS (myristoylated alanine rich protein kinase C substrate)
- MME (membrane metalloendopeptidase)
- MYBL1 (MYB proto-oncogene like 1)
- NEK7 (NIMA related kinase 7)
- PLK2 (polo like kinase 2)
- PSRC1 (proline and serine rich coiled-coil 1)
- PTX3 (pentraxin 3)
- RIN2 (Ras and Rab interactor 2)
